Experiment: PITX2 KO MOUSE GSE50399 CREEDSID GENE 3060 UP
Species: Mus musculus (genes given as human orthologs)
Database: ChEA3 benchmark signatures
Content: genes that go up after a single transcription factor is knocked out, knocked down or overexpressed (GEO study)

Genes (217):
CTSD, RPS29, NDUFA3, RPL22L1, RPL23A, GPX3, ATP5MC2, ISCU, MT1A, PPIA, EIF4A2, ACTC1, PDCD5, GAPDH, NDUFS5, NPPA, ETFB, LAPTM4A, VEGFB, SDHB, KGD4, IMMP1L, MACROD1, BSG, RPS10,
ACADM, LTBP4, MGP, MCRIP2, STARD10, ATP5F1A, RPS7, SUCLG1, UQCR10, UNC45B, RPL37A, H19, RPLP1, RPS24, COQ2, NDUFA11, SLC25A11, TCAP, SDHC, PSAP, MYL1, CRIP2, PDHA1, APOE, FLOT1,
ECI1, MYH7, FHL2, NDUFS3, OGDH, RPL19, FTH1, PABPC4, CSRP3, MPC1, ATP5MC3, HSPB1, ITGB1BP2, FXYD1, EEF1A1, ENO3, ATP5PF, CST3, RPLP0, MAP7D1, FAU, NDUFS1, ECHS1, MYBPC3, DES,
CPT1B, CKM, PSMA2, NUDT3, ASB2, COXFA4, HADHA, GOT1, RPS15A, RPL8, MYL4, FAM174B, ATP5MC1, HERPUD1, LPL, LDHA, UQCRH, MYH6, COX4I1, CISD1, COX8BP, FABP3, SLC2A4, ATP5F1E, NDUFA7,
RPL36AL, RPL32, POLR2M, MYOM1, HSPB6, RPL41, TECR, MYL3, ATP6V0C, VDAC2, BRI3, ATP5MF, ATP5PO, BAG3, ALDOA, NDUFB9, RPS4X, UQCRC1, PPIF, PTGDS, RACK1, RPL36, RABAC1, DYNLRB1, NDUFB2,
RPS2, ARHGDIA, RHOB, OBSCN, ATP5PD, PRDX5, IFITM3, MYL2, EEF2, EHD4, RPL28, AP4S1, RPS5, CAPNS1, PTTG1, S100A1, DECR1, COX7A1, MAPKAPK2, PKM, NDUFA5, EIF3K, CHCHD2, NDUFA6, SLN,
RPLP2, ANKRD1, COQ9, RPS15, PHPT1, EEF1A2, AURKAIP1, RPL3L, NNT, TNNI3, RPL7A, CRIP1, PINK1, RPL18A, HIGD2A, ACO2, PSMC4, GPX4, RPL3, GOT2, NACA, SMDT1, RPL4, ANK1, RPL23,
NDUFS2, VCP, TNS1, LMOD2, POPDC2, RPS19, NSFL1C, EIF1, RPL36A, TLE5, RPL10, RPS27A, UQCRB, PHYH, DRAP1, PYGM, DMPK, HSP90AB1, RPL21, TRIM54, SQSTM1, ATP5F1B, PGAM2, IDH2, NDUFA13,
ACADVL, ECH1, GABARAP, SELENBP1, ETFA, RPL27A, HSPB7, RPL38, RPS17, PDK2, PFKM, LDHB, UQCR11, MYL7, IDH3G, PRDX3, NDRG2
